Organism: Homo sapiens
Source: Harmonizome dataset LINCS L1000 CMAP Chemical Perturbation Consensus Signatures
Set type: small molecule perturbation
Association: gene-small molecule associations by differential expression of gene following small molecule perturbation
Measurement: gene expression by L1000 assay

Increased expression (2):
TLR4, KIAA1549L

Decreased expression (3):
E2F2 CASP10 MYH11

Set: SRPIN-340
